Silenced gene: TRIB1
Species: Homo sapiens
Database: CM4AI KOLF21J CRISPRi Gene Perturbation Atlas, Harmonizome

Up-regulated genes (200):
A4GALT, ADGRA1, ALG8, ANGPTL5, APOH, AQP2, ARHGEF12, ASB4, ASCL5, ATE1, ATP13A4, BBOF1, BMP3, BMPR1B, BRD1, BTF3, C3AR1, C3orf22, C9orf152, CABP7, CALD1, CALHM2, CCZ1B, CD3D, CEP295NL,
CERKL, CFAP97D1, CH25H, CHRD, CHRM4, CHRNA9, CLDN22, CLEC18C, CLEC4G, CLEC5A, CLRN2, COX7A2L, CPB2, CTDP1, CTRL, CTXND2, CYP2C19, DCAF4L1, DIO3, DMRTC1, DNAJB13, DPPA3, DPRX, DUSP29, DYNAP,
EFEMP2, EIF2S3B, ELANE, EMC6, ENPP1, ENPP6, EOMES, FABP1, FBP1, FGL2, FHIP2B, FLYWCH1, FSCN2, GATA4, GBX2, GMNC, GNRHR, GPD2, GPR52, GPRIN1, GRM4, H3C13, H3C14, HACD1, HHLA2,
HMMR, HROB, HSD17B11, HUS1B, HYAL1, ID1, IDI1, IGFL3, IL4, IQCF2, IRAG2, ITIH2, KASH5, KCNJ4, KIAA0825, KLLN, LAMB1, LAMB4, LANCL3, LOC102723971, LOC112694756, LONRF3, LOXL4, LRRC15, LRRC25,
LRRC74B, LTB4R2, MAGEA12, MAGEA2, MAGEB17, MINAR2, MLIP, MRPS26, MSMP, MTMR11, MUC19, MYOCOS, NANOGNB, NANOS3, NCR3, NDE1, NDP, NEK1, NNMT, NOS2, NOTCH2NLB, NPIPB7, NR2F2, NT5DC4, NUP37,
ONECUT1, OR2A25, OR2T8, OR51B5, ORM2, OTOF, P2RX2, PAIP1, PCDHAC2, PENK, PLAAT3, PLAUR, PLCD4, PLEKHH1, POLR2C, POP7, POTEJ, PRDM12, PROKR2, PRR29, PRSS36, PTGER4, PTPN20, RAD1, RASAL2,
RGS9BP, RHAG, RNASE11, RNF148, RNF224, RSPH4A, RTRAF, SCLY, SCNN1B, SEC14L3, SERPINB5, SETD4, SH2D6, SLC22A16, SLC22A4, SLC28A2, SLC7A14, SLX4, SPAAR, SPACA5, SPINK13, SRARP, STKLD1, SUPT20HL2, SUSD2,
TBC1D13, TBCD, TBX15, TCF21, THTPA, TLE6, TLR6, TMEM225, TMEM54, TMEM59L, TMPRSS11A, TNFSF18, TRIM15, TRIM55, TTL, UBE2L5, UMAD1, UMODL1, UROC1, USH1G, VARS2, VAV1, VCX3A, ZDHHC24, ZNF195
